Organism: Homo sapiens
Source: Enrichr library Proteomics Drug Atlas 2023
Set type: proteins whose abundance changes after treatment with a compound
Resource: https://www.nature.com/articles/s41587-022-01539-0

Up-regulated or higher (144):
RAB13, QTRT1, TMUB1, ARPC1A, XRCC5, RNASE4, CFAP36, COQ6, BCL7C, TTN, METRN, MYO15B, SLC44A2, GSTK1, CERCAM, GLUL, CTNNB1, PRAF2, F5, CRLF1, LIG1, CAPZB, ITGB1, IGFBP5, CDC37,
TK1, SLC6A8, PPIE, CRIP2, EEF1G, ENOSF1, HBA1, TMBIM6, TPT1, PPP1R14B, ATP6AP1, CDK6, COL14A1, MYDGF, FTH1, CDK4, PLEK, ADIPOR1, FN1, FKBP10, PDIA6, MAP1LC3B2, GABARAPL2, S100A5, SRM,
KDELR1, MGST1, GPX4, SH3TC2, PLCD3, RPLP0, VKORC1, CAMK1, KDELR2, ACTL8, AXL, QSOX1, TMC4, CTDSPL, CCDC158, OTUD5, MBOAT7, F2, PKN1, B4GALT2, GSTO2, BOLA3, CPNE7, STMN1, TWSG1,
DCAF17, RHOD, ABHD17A, ASS1, FHIT, ELK1, FAT2, AIF1L, TOMM20, MAN2B1, AOC1, CKM, SRSF6, TPM2, TDRD6, PTPRF, PIEZO1, UHMK1, ATP6AP2, IGSF8, CES2, SGCE, SLC25A21, ZNF185, RPLP2,
ACTBL2, PLEKHB1, TRHDE, DHFR, DPP7, MTA1, TWF1, PRKAR1A, CDK3, CMTM6, DNAH9, TMEM134, PRG4, TIMP3, FHL1, TLCD4, PRR11, TP53, FMNL1, PSME1, SERPINB8, SUMO3, TAGLN, GSS, ATP8B2,
CRABP2, MGMT, POLR3G, ANKRD18B, PCBD1, IGFBP3, UFC1, TRANK1, CD81, LRPAP1, UBE2S, CPN1, VTN, IL13RA1, GGT7, TSPAN4, HMCES, GDA, PSMC1

Down-regulated or lower (148):
- AEBP2 (AE binding protein 2)
- AEN (apoptosis enhancing nuclease)
- AKIRIN2 (akirin 2)
- AMOTL2 (angiomotin like 2)
- APEX2 (apurinic/apyrimidinic endodeoxyribonuclease 2)
- AREG (amphiregulin)
- ARHGAP11A (Rho GTPase activating protein 11A)
- BACH1 (BTB domain and CNC homolog 1)
- BMPR1A (bone morphogenetic protein receptor type 1A)
- CCDC112 (coiled-coil domain containing 112)
- CCDC137 (coiled-coil domain containing 137)
- CCDC59 (coiled-coil domain containing 59)
- CCDC77 (coiled-coil domain containing 77)
- CCNA1 (cyclin A1)
- CCNA2 (cyclin A2)
- CCNF (cyclin F)
- CDC20 (cell division cycle 20)
- CDC25A (cell division cycle 25A)
- CDC25B (cell division cycle 25B)
- CDC42EP2 (CDC42 effector protein 2)
- CDC6 (cell division cycle 6)
- CDCA4 (cell division cycle associated 4)
- CDCA7 (cell division cycle associated 7)
- CDR2 (cerebellar degeneration related protein 2)
- CDT1 (chromatin licensing and DNA replication factor 1)
- CHTOP (chromatin target of PRMT1)
- CNOT8 (CCR4-NOT transcription complex subunit 8)
- DCAF13 (DDB1 and CUL4 associated factor 13)
- DDX56 (DEAD-box helicase 56)
- DGCR2 (DiGeorge syndrome critical region gene 2)
- DNAJB9 (DnaJ heat shock protein family (Hsp40) member B9)
- DNAJC15 (DnaJ heat shock protein family (Hsp40) member C15)
- DUSP11 (dual specificity phosphatase 11)
- DUSP6 (dual specificity phosphatase 6)
- DUSP7 (dual specificity phosphatase 7)
- DYRK2 (dual specificity tyrosine phosphorylation regulated kinase 2)
- E2F7 (E2F transcription factor 7)
- E2F8 (E2F transcription factor 8)
- ELF3 (E74 like ETS transcription factor 3)
- FAM110A (family with sequence similarity 110 member A)
- FAT1 (FAT atypical cadherin 1)
- FBXO33 (F-box protein 33)
- FBXO46 (F-box protein 46)
- FBXO5 (F-box protein 5)
- FEM1C (fem-1 homolog C)
- FNIP1 (folliculin interacting protein 1)
- FOXD2 (forkhead box D2)
- FOXO3 (forkhead box O3)
- FYTTD1 (forty-two-three domain containing 1)
- GATA2 (GATA binding protein 2)
- GCNT1 (glucosaminyl (N-acetyl) transferase 1)
- GGNBP2 (gametogenetin binding protein 2)
- GMNN (geminin DNA replication inhibitor)
- GPANK1 (G-patch domain and ankyrin repeats 1)
- GPBP1 (GC-rich promoter binding protein 1)
- HES1 (hes family bHLH transcription factor 1)
- HMGCR (3-hydroxy-3-methylglutaryl-CoA reductase)
- HNRNPA1 (heterogeneous nuclear ribonucleoprotein A1)
- IER5L (immediate early response 5 like)
- IP6K2 (inositol hexakisphosphate kinase 2)
- JAG1 (jagged canonical Notch ligand 1)
- JARID2 (jumonji and AT-rich interaction domain containing 2)
- KIAA1586 (KIAA1586)
- KIF18B (kinesin family member 18B)
- KIFC1 (kinesin family member C1)
- KLF10 (KLF transcription factor 10)
- KLF13 (KLF transcription factor 13)
- KLHL21 (kelch like family member 21)
- LRIG2 (leucine rich repeats and immunoglobulin like domains 2)
- MAGEF1 (MAGE family member F1)
- MCL1 (MCL1 apoptosis regulator, BCL2 family member)
- MCM10 (minichromosome maintenance 10 replication initiation factor)
- MTCL2 (microtubule crosslinking factor 2)
- MTMR4 (myotubularin related protein 4)
- MYNN (myoneurin)
- NAGS (N-acetylglutamate synthase)
- NCKAP5L (NCK associated protein 5 like)
- NOP16 (NOP16 nucleolar protein)
- NOP53 (NOP53 ribosome biogenesis factor)
- NR1D1 (nuclear receptor subfamily 1 group D member 1)
- NRIP1 (nuclear receptor interacting protein 1)
- NSA2 (NSA2 ribosome biogenesis factor)
- ODC1 (ornithine decarboxylase 1)
- OSER1 (oxidative stress responsive serine rich 1)
- PDCD11 (programmed cell death 11)
- PDE4B (phosphodiesterase 4B)
- PDP1 (pyruvate dehydrogenase phosphatase catalytic subunit 1)
- PDP2 (pyruvate dehydrogenase phosphatase catalytic subunit 2)
- PER1 (period circadian regulator 1)
- PHLDA1 (pleckstrin homology like domain family A member 1)
- PHLPP1 (PH domain and leucine rich repeat protein phosphatase 1)
- PLEKHH1 (pleckstrin homology, MyTH4 and FERM domain containing H1)
- POLDIP3 (DNA polymerase delta interacting protein 3)
- PPP1R15B (protein phosphatase 1 regulatory subunit 15B)
- PPRC1 (PPARG related coactivator 1)
- PRELID3B (PRELI domain containing 3B)
- PRSS8 (serine protease 8)
- PSRC1 (proline and serine rich coiled-coil 1)
- QKI (QKI, KH domain containing RNA binding)
- REST (RE1 silencing transcription factor)
- RIPK4 (receptor interacting serine/threonine kinase 4)
- RNF149 (ring finger protein 149)
- RPF1 (ribosome production factor 1 homolog)
- RPL7L1 (ribosomal protein L7 like 1)
- RPS19BP1 (ribosomal protein S19 binding protein 1)
- RRP36 (ribosomal RNA processing 36)
- RTL6 (retrotransposon Gag like 6)
- SBNO2 (strawberry notch homolog 2)
- SEMA4B (semaphorin 4B)
- SGO2 (shugoshin 2)
- SMAD3 (SMAD family member 3)
- SPOP (speckle type BTB/POZ protein)
- STK17A (serine/threonine kinase 17a)
- SURF6 (surfeit 6)
- TBX3 (T-box transcription factor 3)
- TFAP2E (transcription factor AP-2 epsilon)
- TGIF1 (TGFB induced factor homeobox 1)
- TMEM200A (transmembrane protein 200A)
- TNFSF9 (TNF superfamily member 9)
- TNS4 (tensin 4)
- TRIB1 (tribbles pseudokinase 1)
- TRIB3 (tribbles pseudokinase 3)
- TRIM68 (tripartite motif containing 68)
- UTP11 (UTP11 small subunit processome component)
- UTP14A (UTP14A small subunit processome component)
- VWA1 (von Willebrand factor A domain containing 1)
- WSB1 (WD repeat and SOCS box containing 1)
- YY1AP1 (YY1 associated protein 1)
- ZC3H3 (zinc finger CCCH-type containing 3)
- ZCCHC9 (zinc finger CCHC-type containing 9)
- ZFAND3 (zinc finger AN1-type containing 3)
- ZFAND5 (zinc finger AN1-type containing 5)
- ZFP36L1 (ZFP36 like 1 zinc finger CCCH-type)
- ZFP36L2 (ZFP36 like 2 zinc finger CCCH-type)
- ZNF264 (zinc finger protein 264)
- ZNF267 (zinc finger protein 267)
- ZNF385B (zinc finger protein 385B)
- ZNF445 (zinc finger protein 445)
- ZNF518A (zinc finger protein 518A)
- ZNF526 (zinc finger protein 526)
- ZNF580 (zinc finger protein 580)
- ZNF584 (zinc finger protein 584)
- ZNF627 (zinc finger protein 627)
- ZNF664 (zinc finger protein 664)
- ZNF675 (zinc finger protein 675)
- ZNF766 (zinc finger protein 766)
- ZNF770 (zinc finger protein 770)
- ZXDC (ZXD family zinc finger C)

Gene set: Flavopiridol
